Organism: Homo sapiens
Source: Harmonizome dataset LINCS L1000 CMAP Signatures of Differentially Expressed Genes for Small Molecules
Set type: small molecule perturbation
Association: gene-small molecule associations by differential expression of gene following small molecule perturbation
Measurement: gene expression by L1000 assay

Increased expression (223):
1060P11.3, AARS1, AEBP1, AGR2, AKAP12, ALDH1A3, APLP2, APOBEC3B, ARF4, ASNS, ATF3, ATF4, B4GALT4, BACH1, BAG3, BASP1, BCL2A1, BCL3, BCL6, BHLHE41, BIRC3, BTG1, C5AR1, CARS1, CCL20,
CCNL1, CD163, CD55, CDKN1A, CEBPG, CHIC2, CLDN7, CLIC4, COL16A1, COL9A3, CREB5, CTH, CTSS, CXCL2, CXCL3, CXCL8, CYP1A1, CYP1B1, DDIT3, DDIT4, DNAJB1, DNAJB2, DNAJB9, DUSP2, DUSP5,
E2F2, EGFL6, EGR1, EHD1, EIF2AK3, EIF2S2, EIF5, EIF5A, EZR, FHL1, FHL2, FKBP11, FKBP14, FOSB, FOSL1, FOSL2, FOXO3, G0S2, GADD45A, GADD45B, GARS1, GFPT1, GLRX, GOLT1B, H1-0,
HBB, HBEGF, HCAR3, HERPUD1, HIVEP2, HMOX1, HSPA13, HSPA1A, HSPA2, HSPA5, HSPA6, HSPB1, HSPH1, ICAM1, IER3, IER5, IFI27, IFI6, IFITM1, IFRD1, IFT57, IGFBP4, IGFBP7, IL1A, IL6,
IL6ST, INHBA, IRF1, IRF7, ISG20, ITCH, JMJD6, JUN, JUNB, JUND, KLF10, KLF2, KLF4, KLF6, KLF9, KRT17, KRT7, LAMA3, LAMB3, LAMC2, LAPTM5, LIF, LMCD1, LTF, MAFB,
MAFF, MAP1LC3B, MCL1, MEG3, MIR22HG, MKNK2, MLF1, MT1F, MT1M, MTSS1, MX1, NAMPT, NEDD4L, NFE2L2, NFIL3, NFKB1, NFKB2, NFKBIA, NFKBIB, NFKBIE, NINJ1, NKX3-1, NNMT, NRIP1, NUCB2,
NUPR1, OLR1, P4HA2, PAX8, PDE4B, PDLIM5, PELI1, PER1, PFKFB3, PGM3, PHLDA1, PHLDA2, PLAC8, PLAU, PLAUR, PLIN2, PMAIP1, PNRC1, PPARD, PPP1R15A, PRAME, PTGS2, PTP4A1, RELB, RGS2,
RHOB, RIOK3, RIPK2, RND1, RNF19B, RRAD, SAT1, SCGB1A1, SCUBE2, SDC4, SEC24A, SELE, SERP1, SERPINA1, SERPINB2, SERTAD2, SGK1, SIK3, SLC7A11, SLC7A5, SLPI, SOD2, SPAG9, SRGN, STC2,
STK17A, TAF1D, TBC1D9, TICAM1, TNFAIP2, TNFAIP3, TNFAIP6, TNFSF10, TNIP1, TREM1, TRIB1, TRIB3, TSC22D1, TSC22D3, TUFT1, UBE2H, UCP2, UPP1, VCAM1, VPS37B, VSIG4, XBP1, ZC3H12A

Decreased expression (58):
ENC1 CDC20 CXCL14 APOA2 PCP4 CAP2 LY75 NUP210 FZD5 PODXL GNAL ID1 CCND1 LIN28A ERLIN2 DPYD ID4 SEPHS1 GALNT11 ST6GAL1 MMP12 THY1 TLCD3A SKP2 CYP3A5
BMP4 GLIPR1 TOX3 TSEN2 ICMT PRKCB RNF43 TSPAN12 CCNA2 RRAGD NTS TMEM158 HMGB3 AKAP1 DHRS11 POLR1C PRUNE2 GNG11 RSRP1 TYRP1 F2R PBX3 NQO2 ENO2 AGPAT5
SST RAP2A KANK1 BCL11A B3GNT1 EFCAB14 HPGD PEG10

Gene list: BRD-K25737009_-666_HT29_6.0_h_40.0_um
